# HD-specific Set Of Genes (Cluster 8) PMID28499347

Organism: Homo sapiens
Source: Enrichr library HDSigDB Human 2021
Set type: gene signatures collected for Huntington's disease research
Resource: https://www.hdinhd.org/

Genes (29):
NAALADL1 ADRA2A IL3RA SGMS2 ATP6V0B RESF1 FADS1 KIF5C WNT9A PKN1 TACC2 ANKRD45 EVA1C MCOLN1 HDHD3 REEP2 BST2 NECTIN1 GABARAP MAPK8IP1 LY6G5C DLGAP1 FJX1 AMMECR1L SMOC1
GDF3 SCAMP5 NKAIN1 KLF16

Study: PMID:28499347
